Organism: Rattus norvegicus
Source: Enrichr library TG GATES 2020
Set type: genes differentially expressed in rat or human cells and tissues after a compound
Resource: https://toxico.nibiohn.go.jp/english/

Genes (428):
Abat, Abcb1a, Abcc3, Abcc4, Abcc9, Abcd3, Abcg5, Abcg8, Abhd1, Ablim3, Abtb3, Acaa2, Acaca, Acacb, Acad10, Acad11, Acadvl, Acat1, Acbd4, Aco1, Acot1, Acot2, Acot3, Acot4, Acot7,
Acot8, Acp5, Acsf2, Acsl3, Acsm2, Adam15, Adam22, Adamts5, Adgre1, Adgrg2, Adgrv1, Adh1c, Adh4, Adh7, Adig, Agtrap, Aif1, Aig1, Albfm1, Aldh1a1, Aldh1a7, Aldh1b1, Aldh1l2, Anxa7, Aoc1, Dao,
Ap1s2, Apoa4, Apom, Aqp3, Aqp7, Arhgap24, Arsb, Asb5, Aspg, Aspm, Atf5, Atp2b2, Aurka, Aurkb, Awat1, B4galt1, Bbs2, BCL2A1A, Bcl6b, Bmp8a, Brcc3-ps7, C2cd2l, Ca2, Cacna2d3, Cadps2,
Camk2d, Cbx5, Ccdc25, Ccdc28b, Ccl6, Ccna2, Ccnb2, Ccnd2, Ccno, Ccr3, Cd163, Cd46, Cd5l, Cd63, Cdkn1a, Cdkn3, Cela1, Cgrrf1, Chchd6, Chic1, Chrna2, Cidea, Cklf, Cks2, Cldn10,
Clec4a1, Clec4a3, Clmb, Cmbl, Cmya5, Cnpy4, Comtd1, Coq10a, Coro7, Cotl1, Cpt1b, Cpt2, Crat, Creld2, Crem, Crot, Crybg2, Crym, Csnk1g3, Csrp1, Cyp17a1, Cyp1a2, Cyp2d4, Cyp2f4, Cyp2j4,
Cyp2t1, Cyp2u1, Cyp4a1, Cyp4a3, Cyp4a8, Cyp4v3, Dab1, Dact2, Dcp2, Dcun1d2, Ddhd1, Decr1, Decr2, Dhrs4, Dimt1, Dusp1, Dusp7, Ech1, Eci1, Eea1, Eepd1, Ehhadh, Eny2, Epb41l1, Epcam,
Ephx1, Eri2, Ero1a, Ero1b, Eva1a, Extl1, F5, Fabp7, Fads2, Fbxo33, Fbxo46, Fcna, Fgl2, Fhip2a, Flii, Fn3k, Foxn3, Fry, Fxyd2, Gadl1, Gbp2, Gcdh, Gde1, Glt1d1, Gna14,
Gnat3, Gpr108, Gsdmd, Gsta3, Gstm3, Gstm7, Gulo, Hacl1, Hadha, Hadhb, Hbs1l, Hdc, Hibch, Hivep1, Hmgcl, Hmgcs2, Hmmr, Hmox1, Homer1, Hsd17b10, Hsd17b7, Hsdl2, Hsph1, Hyal3, Hyls1,
Icoslg, Idi1, Idnk, Ier2, Igfbp2, Igsf6, Il17ra, Il1r1, Il33, Il7r, Inhba, Inhbe, Ipo11, Isyna1, Itgal, Itsn2, Kif20b, Kifc1, Krt79, Krtap1-5, L3mbtl3, Lcp2, Cdk1, Lilra5, Lima1,
LOC100911946, LOC134484068, LOC684841, Lox, Loxl2, Lpcat3, Lrig1, Lrp3, Lrp5, Lta4h, Ltbp1, Ly86, Magi3, Mcm6, Me1, Mgat4b, Mical2, Micu3, Miox, Mki67, Mmd2, Msrb3, Mterf2, Mup4l1, Myo10,
Myo18a, Naa15, Nabp1, Nat8, Nat8f4, Nbn, Nectin3, Nfkbiz, Nim1k, Nipal2, Nlk, Nnmt, Nox4, Npdc1, Nr1d1, Nr1i3, Nr3c1, Nrg1, Nucb2, Nuf2, Nusap1, Nutf2, Oaf, Obp3, Ocln,
Olr59, Otub2, P2ry2, Pak1, Papss2, Parp9, Pcdh18, Pclaf, Pcmtd1, Pcsk6, Pde4b, Pdk1, Peli2, Per2, Pex11a, Pfkp, Pgrmc2, Phgdh, Phlda3, Pklr, Pla2g4a, Pnisr, Poglut1, Polg, Ppp1r14a,
Ppp1r9b, Ppp4r2, Pradc1, Praf2, Prcp, Prelid2, Prkcb, Prlr, Procr, Prodh1, Prpsap1, Prss32, Prune2, Prxl2b, Ptgs1, Ptpn21, Ptprc, Ptprk, Ptprn2, Rab30, Racgap1, Rbl1, Rbm47, Rcan1, Rdh5,
Rgs16, Rnaseh2c, Rnf125, Rnf39, Rps6ka3, RT1-Ba, RT1-CE5, Rtn4, Rtn4rl2, Rxrg, Sack1d, Sat2, Sbspon, Sdf2l1, Sectm1b, Serf1, Serpina7, Sgcb, Sgk1, Sh2d4a, Shcbp1, Sik3, Skil, Slc16a13, Slc22a5,
Slc22a8, Slc25a12, Slc25a18, Slc25a20, Slc25a25, Slc25a45, Slc27a2, Slc29a1, Slc30a7, Slc37a4, Ca1, Slc43a1, Slc46a1, Slc4a4, Slc60a2a, Slc9d1, Slco1a4, Slu7, Smap2, Smarca2, Smco4, Smim1, Xdh, Sorl1, Spink1,
Spmip11, Spon2, Sqle, Srsf1, Ssx2ip, St6galnac4, Stac3, Suclg1, Sugct, Sult2b1, Svs1, Tacc3, Tbc1d31, Tbkbp1, Tcf19, Terf1, Thumpd1, TIC1, Tifab, Timm10b, Tkfc, Tle1, Tmem106b, Tmem38b, Tmem86a,
Tmem97, Tnfaip8, Tnfsf13, Top2a, Traf6, Trim2, Trip10, Tsc22d1, Tshz1, Tspyl4, Tstd3, Tusc3, Ube2c, Ugt2b34l1, Usp38, Vnn1, Vwa8, Wwc1, Wwc2, Xk, Zdhhc2, Zdhhc23, Zeb2, Zfp318, Zswim6,
Zwint, Zyg11b

Gene list: 7d BZD
